# Camptothecin-2.5 mg/kg in Saline-Rat-Heart-5d

Organism: Rattus norvegicus
Source: Enrichr library DrugMatrix
Set type: genes differentially expressed in rat or human cells and tissues after a compound
Resource: https://ntp.niehs.nih.gov/drugmatrix/

Up-regulated or higher (279):
Ccn2, Inpp5b, Tmed2, Uqcc1, Suox, Wdr83os, Cox6a2, Asic3, Cox5a, Glod5, Anxa5, Dusp7, Acta2, Rhoa, Lmbrd1, Gpha2, Fos, Chpt1, Mrps5, Slc25a4, Ppfibp1, Cdc42, Dstn, Arf5, Pabir1,
Egln3, Prkar1a, Akap4, Sox18, G0s2, Ndufa5, Git2, Lamb2, Rnpep, Tppp3, Abi1, Cd63, Podxl, Fam111a, Selenow, Mtus1, Irf2bpl, Zfp36, Clu, Aoc3, Cbfb, Atp5mc1, Il2rb, Hrk, Ctbp1,
Dapk1, Shb, Mmp2, Rack1, Sumo3, Scn4a, Hltf, Casq2, LOC100910973, Ctsd, C17h6orf62-ps1, Pacsin2, Inhbe, Hspb3, Rgs5, Hspb7, Scamp4, Nptxr, Daam1, Slain2, Ldb3, Tmem65, Slc2a4, Itgb1, Plekhb2,
Btbd1, Tacr1, Pnrc1, Pfkm, Sgcb, Gabarap, Insig2, Prkar2a, Ppp4r3a, Stard10, Slc7a12, Dennd5a, Muc17, Rpsa, Pon2, Ube2b, Gnpat, Calm2, Adprhl1, Rrad, Mapk14, Tsen34, Akr1b1, Dcn, Folr1,
Get4, Mgat1, Clic4, Hipk3, Fhl2, Ceacam9, Ppm1b, Spcs3, Cfl1, Hmga2, Rcan2, Htra3, Hnrnpk, Cux1-ps1, Klf4, Shmt2, Ppp2r1b, Fth1, Itm2c, Hrg, Lum, Mtmr2, Atp5mc2, Myh9, Acsl1,
Pfdn1, Immt, Ndufb11, Adora3, Cyp1a1, Dlg1, Fat1, Hsbp1, Ccl6, Sstr2, Tmed9, Kank1, Bri3, Klhl7, Anp32e, Lamp1, Pole4, Pecr, Slk, Gpx3, Vdac3, Vdac2, Alpk3, Snx3, Vps51,
Ivns1abp, Anapc5, Tceal9, Sorbs2, Wsb2, Dlat, Abtb2, Fhl1, Uso1, Sec11a, Bzw1, Scn1b, Mylk3, Popdc2, Bmal1, Ubqln4, Usp14, Slc16a1, Baat, Gnao1, Nr0b2, Slc25a3, Nnt, Pkdcc, Rpl29,
Mfge8, Mfn2, Ergic1, Acta1, Myo9a, Chrm2, Rab11b, Tmod1, Canx, Tln2, Rad23b, Serpini2, Eln, Gja1, Strn4, Arf4, Rexo4, Dock9, Hoxa1, Npm1, Mfn1, Rps8, Lage3, Mgp, Fech,
Mrpl18, Katnbl1, Atp5f1a, Ucp2, Bzw2, Ppp1r3c, Prpsap2, Thada, Pln, Tpt1, Rrp7a, Camk2g, Mavs, Cavin1, Perp, Pdk2, Cox8b, Slc38a2, Fkbp1a, S100b, Cd36, P4hb, Acads, Ackr3, Ghdc,
Nedd4, Sap30bp, Egln1, Dsp, Atp5mc3, Gsta2, Plbd2, Vegfb, Gga3, Emc10, Dkk3, Ptgr1, Nlgn2, Smpd1, Nudt4, Cpt1b, Abhd8, Dusp2, Tmed10, Sptbn1, Lrrc4b, Echs1, Csrp1, Pgap6, Ccdc80,
Hspb8, Csrp3, Stard7, Sln, Il6st, Scn7a, Klc1, Myadm, Nedd4l, C1qc, Gask1b, Acox1, Faap24, Vamp2, Dync1i2, Atp5f1c, Qki, Pgam1, Tnfsf12, Kcna2, Barhl1, Fitm2, Copa, Hnrnpa1, Rita1,
Kiaa0930, Rtl8a, Vamp4, Cltc

Down-regulated or lower (321):
Adamtsl4, Fmc1, Ndufb10, Arl2bp, Dab2ip, Fahd2a, Ccng1, Parl, Gars1, Myl3, Vim, Tmem256, Sparc, Ctnnal1, Wbp2, Eif4e, Rpl10, Tle5, Psme1, Obscn, Tbca, Mdh1, Sparcl1, Mrpl32, Mrps35,
Rangrf, Atp5pb, Tmcc2, Bola1, Ldha, Fbxw5, Crat, Babam2, Rps20, Pccb, Ndufaf3, Fuom, Sdhb, Hadhb, Cops6, Gadd45a, Pank4, Ankmy2, Bckdhb, Nme2, Pdia3, Mrpl16, Ptp4a3, Mybpc3, Acadvl,
Kmt2b, Retsat, Chchd3, Ankrd10, Uqcc2, Clic5, Depp1, Plbd1, Ehd2, Grn, Inha, Mcee, Pola2, Lmod2, Tns1, Col2a1, Tmem80, Acadm, Ttc1, Ywhah, Alas1, Msrb1, Bola3, Hbs1l, Mrpl17,
RT1-Da, Rnf7, Pck1, Trex1, Mrps33, Cavin3, Coq10a, Capn1, Mdh2, Trim72, Ap1s2, Csde1, Ptpn11, Scp2, Ckm, Acadl, Micos10, Cox7a2l, Cox10, Bhlhe41, Isg20l1, Rpl32, Rps10, S100a9, Swi5,
Zeb1, Tnfrsf12a, Atp5po, Cdv3l1, Hk1, Ibsp, Smad5, Sod1, Pdp1, Prp2, Ndufb7, Dnajc15, Timm10, Agl, Mrps23, Ppa1, Mrpl53, Pcca, Hikeshi, Rapgef5, Nit2, Pitpnb, Lamtor2, Cs, Ybx1,
Ndufs7, Vegfa, Tmem50b, Eif2s1, Bag3, Psma6, Pan3, Ndufv2, Acot9, Itga7, Ran, Araf, Fh, Lias, Prph, Col6a3, Tsc22d1, Bpgm, Tob2, Ndufs2, Tcea3, C13h1orf115, Psmb3, Abra, Ttc13,
Anapc11, Mrps25, Cox17, LOC690109, Hmgn1, Prdx1, Psma5, Rps3a, Neurl2, Actn2, Glul, Nit1, Rpl39, Coq7, Apoo, Tpm1, Mtx2, Acaa2, Ndufa10l1, Cryab, Bnip3l, Mrps24, Srsf5, Auh, Nid2,
Psmd13, Ddx1, Aldh6a1, Pacc1, Plpp7, Psmb7, RGD1563521, Usp2, Nsa2, Mrpl28, Clpp, Tcp11l2, Ywhag, Xirp1, Snw1, Itgb1bp2, Alas2, Phpt1, Atf3, Mtarc2, Cdc45, Usp28, Clic2, Mrpl30, Mrps18a,
Rps11, Cox18, Psme4, Macrod1, Col4a1, Cisd1, Rhot1, H1f0, Mxd4, Oxa1l, Top1, Afg3l2, Cops2, Hspb6, Ndufaf8, Ddc, Fabp4, Ddi2, Mat2b, Tm9sf2, Sdhd, Spink8, Alkbh3, Pkig, Mcrip2,
Bsg, Hhatl, Nexn, Penk, Lmcd1, Coa5, Arl8b, Pmm2, Mrpl42, Hadh, Cd74, Mpc1, Dnpep, Trim63, Cox14, Tnni3, Ndufb5, Adamts1, Cox7b, Psma4, Cstb, Dpagt1, Adam15, Uqcrc2, Sert1,
Ca14, Pts, Acat1, Rps17, Khk, Sar1b, Pdlim3, Mrps9, Hspa8, Taf4, Arid2, Psmc2, Hspe1, Tmem38a, Psmd12, Akr1a1, Pdcd6, Atp5mf, LOC100125365, Gfm1, Inpp5f, Psmb10, Uqcrh, Ndufb8, Eef2,
Rbis, Eif4a1, Cops9, Klf9, Atp1b1, Marchf6, Ola1, Nop53, Vps29, Fam76a, Gpcpd1, Ap2m1, Mrpl43, Bpnt1, Rps6, Hao2, Apoe, Csnk1d, Tubb4b, Rpl12, Park7, Rps15, Cmbl, Nrep, Eif5,
Mtch2, Samm50, Pdk4, Ythdf1, Suclg1, Rbbp6, Psma1, Kgd4, Cycs, Dmrt2, Hprt1, Mrpl41, Eef1b2, Ldhb, Cdk19, Wipi1, Ramp2, Use1, Rpl23, Ldhal1, Habp4
